# OVOL2 OE MDA HUMAN GSE51975 RNASEQ UP

Organism: Homo sapiens
Source: ChEA3 benchmark signatures
Content: genes that go up after a single transcription factor is knocked out, knocked down or overexpressed (GEO study)

Genes (179):
MYO6, LRP10, RAB11FIP1, ITGA6, ERO1A, ISG15, PRSS2, MT-CO2, HLA-E, COL17A1, MGLL, PPP1R15A, EEIG1, IER3, CD59, SPINT2, CDKN1A, SCGB1D1, ST14, MGAT4B, RHOC, RALA, TPT1, MYO10, CANX,
LAMC2, MT-ATP6, CTSB, EPS8L2, TM4SF1, QSOX1, ANXA2, CAPN1, TXNIP, FN1, TIMP2, SH2D3A, OPTN, SDC4, P4HB, PSMD2, MYOF, FLNB, SACK1H, HLA-B, CALM2, LLGL2, LAMB3, KRT8, MISP,
FLII, TRIM16, SYNGR2, TPM4, LRRK1, IFIT2, F11R, TUBA4A, TPM1, NCF2, CAP1, FZR1, KRT7, B2M, LDHA, L1CAM, SPINT1, RTN4, PGK1, DDR1, PICALM, MT-CYB, HLA-C, EPCAM, MT-ND3,
PTTG1IP, FTL, APP, WWC1, LSR, TUFT1, GRN, RHOD, LRRC8A, UBC, UBE2H, ARHGEF18, ERRFI1, S100A11, FTH1, SQSTM1, TGFBR2, ACTB, MT-ND2, ABL2, HLA-A, THBS1, PERP, MAPK13, MMP14,
KRT19, EZR, DIAPH1, DSP, MTRNR2L12, MTRNR2L8, JUP, CHPF, PRSS23, TJP2, TAX1BP1, TAGLN2, CAPN2, MT-ATP8, ANXA3, FSTL3, CALR, EGFR, CTNND1, IL32, VAMP8, BIRC3, MYL12B, BHLHE40, ANXA8,
CLDN4, TMSB4X, ITGA2, CD9, TFRC, NCOA4, CDCP1, PKP3, SLAMF7, SPTBN1, PLS3, AHNAK2, PLEC, YWHAZ, TRAM1, MYL12A, FLNA, ITPR3, TMBIM1, PDXK, ACTG1, MSN, IFI27, DSTN, PLAUR,
MYH9, ITGB4, KRT18, JPT1, PABPC1, PEG10, IFIT3, KRT80, AREG, RNASE12, CD46, DSG2, MAL2, TACSTD2, OVOL2, MELTF, CLDN7, PMEPA1, EEF1A1, KLF6, ANXA8L1, ITGB1, BCL9L, CEMIP, NEDD9,
CAV2, AHNAK, CDA, STX3
